pseudopelletierine-5828
Homo sapiens, Harmonizome dataset CMAP Signatures of Differentially Expressed Genes for Small Molecules

Set type: small molecule perturbation
Association: gene-small molecule associations by differential expression of gene following small molecule perturbation
Measurement: gene expression by microarray

Increased expression (100):
- ABHD8 (abhydrolase domain containing 8)
- AMDHD2 (amidohydrolase domain containing 2)
- BACH1 (BTB domain and CNC homolog 1)
- BAX (BCL2 associated X, apoptosis regulator)
- CCNJL (cyclin J like)
- CCNT2 (cyclin T2)
- CDK6 (cyclin dependent kinase 6)
- CDY1 (chromodomain Y-linked 1)
- CFTR (CF transmembrane conductance regulator)
- CROCC (ciliary rootlet coiled-coil, rootletin)
- CSRNP3 (cysteine and serine rich nuclear protein 3)
- DAPK3 (death associated protein kinase 3)
- DCN (decorin)
- DMBT1 (deleted in malignant brain tumors 1)
- EML3 (EMAP like 3)
- EPHB2 (EPH receptor B2)
- EPM2A (EPM2A glucan phosphatase, laforin)
- ETV1 (ETS variant transcription factor 1)
- EVI5 (ecotropic viral integration site 5)
- EYA4 (EYA transcriptional coactivator and phosphatase 4)
- FAM184A (family with sequence similarity 184 member A)
- FAM50B (family with sequence similarity 50 member B)
- FBXO40 (F-box protein 40)
- GIT2 (GIT ArfGAP 2)
- GM2A (ganglioside GM2 activator)
- GTF3C5 (general transcription factor IIIC subunit 5)
- HCFC1 (host cell factor C1)
- HIRA (histone cell cycle regulator)
- HOOK1 (hook microtubule tethering protein 1)
- HOXA4 (homeobox A4)
- HSD17B8 (hydroxysteroid 17-beta dehydrogenase 8)
- HSDL2 (hydroxysteroid dehydrogenase like 2)
- ICAM4 (intercellular adhesion molecule 4 (Landsteiner-Wiener blood group))
- IL1RN (interleukin 1 receptor antagonist)
- INSR (insulin receptor)
- IPCEF1 (interaction protein for cytohesin exchange factors 1)
- ITGB7 (integrin subunit beta 7)
- KLHL20 (kelch like family member 20)
- KRT34 (keratin 34)
- L3MBTL1 (L3MBTL histone methyl-lysine binding protein 1)
- LIG4 (DNA ligase 4)
- LMCD1 (LIM and cysteine rich domains 1)
- LOC399491
- LOC647070
- LRP3 (LDL receptor related protein 3)
- MBD4 (methyl-CpG binding domain 4, DNA glycosylase)
- MCTP2 (multiple C2 and transmembrane domain containing 2)
- MDM2 (MDM2 proto-oncogene)
- MINK1 (misshapen like kinase 1)
- MRAS (muscle RAS oncogene homolog)
- NCOA3 (nuclear receptor coactivator 3)
- NDUFAF7 (NADH:ubiquinone oxidoreductase complex assembly factor 7)
- NOL10 (nucleolar protein 10)
- OAS2 (2'-5'-oligoadenylate synthetase 2)
- PACS1 (phosphofurin acidic cluster sorting protein 1)
- PANK3 (pantothenate kinase 3)
- PDE6B (phosphodiesterase 6B)
- PIP5K1A (phosphatidylinositol-4-phosphate 5-kinase type 1 alpha)
- PKD1L1-AS1 (PKD1L1 antisense RNA 1)
- PLD3 (phospholipase D family member 3)
- PLEKHF1 (pleckstrin homology and FYVE domain containing 1)
- PPP3R1 (protein phosphatase 3 regulatory subunit B, alpha)
- PRIM2 (DNA primase subunit 2)
- PTGDS (prostaglandin D2 synthase)
- QTGAL (queuosine-tRNA galactosyltransferase)
- RAD23B (RAD23 nucleotide excision repair protein B)
- RPS3A (ribosomal protein S3A)
- SBNO2 (strawberry notch homolog 2)
- SDC2 (syndecan 2)
- SGSM3 (small G protein signaling modulator 3)
- SLC17A7 (solute carrier family 17 member 7)
- SLC23A2 (solute carrier family 23 member 2)
- SLC25A23 (solute carrier family 25 member 23)
- SLC4A4 (solute carrier family 4 member 4)
- SMR3A (submaxillary gland androgen regulated protein 3A)
- SNCA (synuclein alpha)
- SNX13 (sorting nexin 13)
- STC1 (stanniocalcin 1)
- STK17B (serine/threonine kinase 17b)
- STS (steroid sulfatase)
- SUGCT (succinyl-CoA:glutarate-CoA transferase)
- TAF5L (TATA-box binding protein associated factor 5 like)
- TBC1D13 (TBC1 domain family member 13)
- TBC1D9B (TBC1 domain family member 9B)
- TCP10L (t-complex 10 like)
- TIMM50 (translocase of inner mitochondrial membrane 50)
- TLN1 (talin 1)
- TRMO (tRNA methyltransferase O)
- TSKU (tsukushi, small leucine rich proteoglycan)
- TUBA4B (tubulin alpha 4b)
- TXLNG (taxilin gamma)
- UNC119 (unc-119 lipid binding chaperone)
- VCAN (versican)
- ZFAND5 (zinc finger AN1-type containing 5)
- ZMYM5 (zinc finger MYM-type containing 5)
- ZNF230 (zinc finger protein 230)
- ZNF280A (zinc finger protein 280A)
- ZNF337 (zinc finger protein 337)
- ZNF440 (zinc finger protein 440)
- ZSCAN12 (zinc finger and SCAN domain containing 12)

Decreased expression (99):
AAAS ABHD4 ACVR2B AGPAT3 ALS2CL ANAPC2 ASB7 ATAD3A B4GALT2 BIRC3 BTBD2 C1orf159 C2orf42 CAPN5 CCDC69 CDKL3 CDKN1A CHML CHRM3 CHST10 CHST12 COBL CPEB1 CXCL3 CYP27B1
DDX31 DEPTOR DHRS11 DHX38 DNAL4 DNM1 DYNC1I1 E4F1 EDC3 EFNA1 EGF EMC6 ERN2 FA2H FGGY GABPA GLCE H2AC17 HDHD3 HGSNAT HINFP HPS6 IL17RB ITGB2 JCAD
LRRK1 LZTR1 MAGEF1 MAPK12 MAPKAPK5 NBAS NCBP3 NDE1 NHEJ1 NOL12 NPM3 NUBP2 NUDT2 NXPH4 OR7E47P PADI1 PAQR6 PDLIM2 PHLDA3 PLCD1 PLEKHA1 PLEKHA6 PORCN PPP1R3C PRKAA2
PRRG2 PTPN6 PUS1 RAD9A REXO4 SDC3 SETBP1 SLC41A3 SLC50A1 SNPH SNX16 STK25 TAOK1 TGFB3 TMCC2 TMEM131L TNS2 TRPM2 USP21 USP27X WDR18 YIPF1 ZBED1 ZNF8
